# CAMK1

Organism: Homo sapiens
Source: Harmonizome dataset CM4AI KOLF21J CRISPRi Gene Perturbation Atlas
Set type: gene perturbation
Association: gene-gene perturbation associations by differential expression of gene A following perturbation of gene B
Measurement: gene expression by RNA-seq

calcium/calmodulin-dependent protein kinase I. Calcium/calmodulin-dependent protein kinase I is expressed in many tissues and is a component of a calmodulin-dependent protein kinase cascade. Calcium/calmodulin directly activates calcium/calmodulin-dependent protein kinase I by binding to the enzyme and indirectly promotes the phosphorylation and synergistic activation of the enzyme by calcium/calmodulin-dependent protein kinase I kinase. [provided by RefSeq, Jul 2008] (NCBI Entrez Gene Database, 8536)

Increased expression (218):
LRRD1 DCAF4L1 NDST4 SLC35G6 DGAT2L6 ECEL1 CCNB3 RASA4B SH2D6 TMEM100 UGT1A8 FGL2 NXPH3 SLC6A5 SLC6A3 GPR55 IZUMO3 KNG1 GNLY CD19 OR52A5 TMEM176B GJB3 XCL2 TTLL2
FABP12 MEIKIN SPINK14 KRT79 IL2RA ATOH7 VSX1 PTGS1 LCN12 FSCN3 WDR5B MUSK ASPA C19orf67 TAL1 PECAM1 BRINP3 THRSP NOTUM C1orf146 MYO1A NAPSA SPMAP2L GPR35 FIMP1
FOXN4 SLC2A5 IFIT1B MYPN IMPG1 MAGIX KCND3 MCHR1 YIPF7 RAG1 SPATA31F1 GNG5B SPAAR H3-7 LHFPL7 ACP4 CPHXL PPDPFL MYOCOS OSTN TUBA4B NR1I3 GOLGA6L4 THPO RHOBTB3
TLE6 LIPJ ERAS FPR1 PLVAP TLR7 CFTR OR2L8 CCDC42 CNTN5 BEST3 GPR83 FRK BLNK SBSN PIWIL1 PLEKHD1 TSSK4 TEKT5 MYF6 MAOB NPPA PSKH2 XKRX HS3ST6
ARL13A ARL9 GNG8 PLA2G12B GSTA1 IHH ECM1 CARD6 PLGLB2 CH25H ZNF2 MR1 LIME1 CYP26B1 P2RX6 VWA3A TTC9B FAM209B KLK14 SST KLK5 TMEM204 DKK4 TCEANC F10
FSHR UTS2R SP100 PSORS1C2 SERPINB3 EPHB3 SH3GL3 ZNF804B TDO2 CXorf58 ZNF831 EVI2A RIIAD1 TNFSF9 CFP MAS1 ACOX2 HBEGF GYS2 FXYD2 PSD2 DKK1 DLX6 CARNS1 PENK
DAW1 PGR ALDH3A1 GLT8D2 SYTL4 CLCNKB LYZL1 GPRC5D ARHGAP40 APOA5 LKAAEAR1 C10orf105 EMCN SLC45A1 UBA1 FDXACB1 SLC4A4 ANKUB1 NSRP1 CCR5AS GRAMD1C GUCY1B1 NGFR MINDY3 MGST3
GNAI1 CEP70 CACNB3 THEMIS SPEG PSMB9 TSPAN17 HSPA12B EPHX4 MPZL2 GDF3 MROH7 ADAM33 LBP MMP28 RAB36 SLC5A9 SLC44A4 DDX21 PRMT5 ATG9B NTN1 COL4A5 SCPEP1 APLP1
DPYSL3 CATSPERB CLGN TSNARE1 ARTN PPP1R14A SAT2 PSMD10 SCG3 ANXA11 CNP TIPARP PEPD PCDH1 GNB1L UBXN11 DSC3 CCDC7

Decreased expression (105):
SCNN1G, C10orf67, RUFY4, GJD3, PHOSPHO1, FES, PRDM6, CLEC6A, ANKRD65, AMDHD1, VPREB3, RNASE1, DUSP15, CAPN14, PRODH, STOML1, C5orf52, CNTN2, CAMK1G, SAXO5, UNC5CL, TMEM62, CNGB3, RBPJL, CPN1,
GFAP, SLC35F4, MAP10, PLAC8, SPACA9, LINC02762, MAP3K4-AS1, CDH15, CCDC170, FAM209A, CCN3, COLQ, TMEM200B, TTC7A, INTS4, NFASC, NEK10, DYNC1I1, CDKL5, GRK5, RHOU, LYRM9, JAKMIP1, ANKRD35, CHPT1,
CMC2, YTHDF1, TMC5, DNAJB1, SDR42E1, NUTM1, ADRA2C, MAN2A2, CNRIP1, AK8, SLC12A2, CA3, NLRP2, ERICH5, FPGT, FAM43A, IGF1, ENO3, CEP89, ZBTB43, CENPH, ATP6V1G2, THAP10, PSMC4, LRPPRC,
TTC17, MYL9, SEC22A, SLC25A24, FIS1, ADAMTSL4, IGF1R, ZNF563, C22orf39, HMCES, PID1, NT5DC3, ACD, CDV3, VPS9D1, NTHL1, LRRC39, ADGRA3, ATP5ME, KCTD15, COPS7B, ESRP1, SLC30A6, MFAP3, RWDD1,
PDZD11, COMMD5, SPICP3, H4C9, SPDYE10
